vincamine-3784
Homo sapiens, Harmonizome dataset CMAP Signatures of Differentially Expressed Genes for Small Molecules

Set type: small molecule perturbation
Association: gene-small molecule associations by differential expression of gene following small molecule perturbation
Measurement: gene expression by microarray

Increased expression (100):
KIAA1549L, SLC28A1, CPB2, TUBA8, CASP10, CHAT, RGSL1, HNRNPH1, SMO, TBCD, KCNMB1, ESR1, PRODH2, SPTBN1, CYP2A6, NMT2, LILRA1, GRIP2, CRHR2, PRAF2, SOS2, NUMA1, PVT1, LSP1, ATP1A2,
CACNG4, CSHL1, IDS, ACTC1, PRB1, ARVCF, ZNF3, COBL, HBE1, SLC48A1, KMT2A, BICD1, GAL3ST4, FZD1, ITPK1, DIO2, CLTA, SWAP70, LOXL3, ZNF506, CLDN1, RANBP1, SLC24A1, BBC3, MEFV,
PDE10A, TEX14, CGA, UCP1, CHRNE, ABCA2, LRRFIP1, HEG1, ACSBG1, SCN1B, LUZP4, GFI1, AFF1, UPK1B, PROC, IL32, CAPN9, RASGRF1, ENPP2, PTPN21, MXD4, TLK1, ALPK3, SLAMF7, PLIN2,
ZC3H7B, DNMT3A, TTC9, HCFC1, KPLCE, ING4, CPN2, RAB6B, CDK18, TRAFD1, BIRC3, RAPGEF5, DNAJB12, ST8SIA4, PARVA, FGF4, OR2S2, FOSL2, GNG4, DOCK3, EGFL7, MSX2, KLHL25, MUC3B, CHRNA3

Decreased expression (96):
ABCG2 ACSS3 APBB1 BCHE BCL11B BIRC7 CACNG1 CBS CCDC186 CCDC71 CCNJL CD70 CDH10 CHM CILP COX6A2 CSN3 CUZD1 CYP17A1 DNAJC28 EGR2 FAM120C FKBP10 FOXO4 GABRB2
GDAP1 GEMIN8 GREB1L HAAO HHAT HLA-DMB IL2RG KCNB1 KCNJ2 KLF3 KLHL28 LOC100127972 LOC390998 LRRC2 LRRC37A4P LRRK1 LTC4S MACF1 MGC12488 MICOS10P1 MMP2 MRPS18C MTNAP1 NACA2 NME5
NPM3 NTF3 NTNG1 ODAD2 OGDHL OR1D2 OR7E47P PAIP2B PCBP3 PDE12 PDPR PLBD1 PLEKHB1 POLL PTGFR R3HCC1L REM1 RGCC RUFY2 SAYSD1 SCG2 SCNN1G SENP7 SERGEF SERPINI1
SP4 STAG3L1 STK16 SUSD4 SYTL2 TAF15 TAF5L TBC1D8B TPCN1 TRAC TRPV6 TSPAN32 TUBA4B TUBG2 ZNF137P ZNF358 ZNF528 ZNF639 ZNF76 ZNF767P ZSCAN2
